Set: PRL
Species: Homo sapiens
Database: Harmonizome dataset LINCS L1000 CMAP CRISPR Knockout Consensus Signatures
Description: prolactin. This gene encodes the anterior pituitary hormone prolactin. This secreted hormone is a growth regulator for many tissues, including cells of the immune system. It may also play a role in cell survival by suppressing apoptosis, and it is essential for lactation. Alternative splicing results in multiple transcript variants that encode the same protein. [provided by RefSeq, Aug 2011] (NCBI Entrez Gene Database, 5617)
Link: https://ncbi.nlm.nih.gov/gene/5617
Set type: gene perturbation
Association: gene-gene associations by differential expression of gene A following perturbation of gene B
Measurement: gene expression by L1000 assay

Increased expression (250):
PDZK1IP1, CHI3L1, MMP7, GAS1, NNMT, FABP7, NEBL, PDLIM3, PRUNE2, PRKAR2B, DLK1, MB, MSLN, VCAM1, RARRES1, GALC, EIF5A, SERPINA1, C3, SERPINB9, LCN2, CFB, TMEM158, SERPINE2, AHNAK2,
PROM1, BHLHE41, LY75, LTF, BIN1, CRISP3, FAM171A1, NIBAN1, FMO1, GABRP, KLK10, LST1, MAN1C1, BBOX1, EEF1A2, ACP3, ABCC4, PITX3, RPS4Y1, HOXB2, CX3CR1, PUF60, KRT23, CSF2RB, SOD2,
ACTA1, ABLIM1, LMO2, HLA-DQA1, GUCY1A1, CLEC7A, ZNF185, CRYAB, CLU, ADD3, MEIS1, RAI14, TNFAIP2, KLK6, LOXL2, MAP7, WT1, NUSAP1, PI3, PSMB9, SSPN, IDO1, BIRC3, PEG3, CP,
COL6A2, ALDH3A1, CDH6, COL6A1, MPHOSPH8, RGS4, GMPR, COL6A3, APOBEC3G, KLK8, TRIB2, TNNT1, LGALS2, TSPYL5, HOPX, IGFBP5, ALDH5A1, CLDN10, GTPBP8, CALML5, MYRF, KCNE4, PER2, PITX1, GJA1,
AGT, CETN2, DOK5, KLK7, RNF167, MME, PDZD8, SLC3A1, BICC1, HMGCS1, TPM2, STC1, NTS, IL7R, SPON1, FXYD2, ALOX5, NR2F2, SERPINB6, S100A8, LDOC1, TNS3, PTP4A3, ID4, CYBB,
ARHGAP6, MAL, PRKACB, ISLR, KRT81, GREM1, KAZN, MEIS2, CBX7, VCAN, SLC44A4, SLN, YBX3, DEFB1, LAT2, MSMO1, TST, PDZRN3, PYGB, LDB3, CSGALNACT1, CKM, GPX1, NPY, P3H2,
ZNF264, LAPTM4B, CSTA, PLAAT4, NID2, MDK, MAOB, RTN1, C1R, SFRP1, EHF, RTN2, GRIA2, CILP, NTRK2, NMU, DEPP1, CTBP2, EREG, YTHDF1, KLHL41, PRKCA, RASGRP1, REG1A, VEGFA,
BMP7, KLK11, NSDHL, TMPRSS4, FYB1, HOXB6, WNT5A, MYL2, CHI3L2, TEAD4, DEPTOR, SOX9, TRIM29, MBOAT2, GUCY1B1, TLE4, UROD, DRC9, RCBTB2, PPP1R3C, IRS2, VWA5A, AQP3, WWTR1, NPAS2,
SMAD3, RPA2, ATP2A2, PFKM, TPPP3, KYNU, TRIM16, ELF3, DENND3, ANK2, PPP1R1A, FTH1, GTF3A, GALNT7, NR2F1, PNMA8A, RFTN1, DNAJA3, LXN, MYL1, LPAR1, SYNM, TBC1D8, MSRB2, FZD7,
TFAP2C, DIP2C, TSC22D1, ENC1, GREB1, EFNB2, STUB1, SPON2, ZNF217, IMPA2, CCL20, SRC, ACTN2, CNP, PEPD, LYN, FADS1, PTN, FOLR1, MIPEP, DUSP3, C1S, GCH1, TRAPPC3, PIM1

Decreased expression (249):
PWP1, HSPA1A, LSM5, STK10, S100A10, MYO1B, MAGEA12, PPP2R5E, MNAT1, DMTF1, MAGEA3, CCL14, ELL2, SGPP1, TGFBR2, SFTPB, ADK, RAB38, RHOB, CADM1, GAB2, MT1H, NKX2-1, EXOC5, TENT5A,
NFATC3, ISG15, RNPS1, TNIP1, MECOM, HACD3, ABCB4, GUSBP3, IFI27, DSTN, PMAIP1, FAM3C, CTSZ, ST3GAL5, CLCA1, BCAR3, PAWR, GOLGA8A, CD55, LRP4, CTH, PERP, MPDZ, FRS2, SRSF1,
MT1E, MT1HL1, REV3L, UBR5, USP6NL, MAN2A1, SATB2, LMO3, TPD52, ASCL1, HSD17B2, AGPAT5, ZNF281, CDKN1B, MAOA, HSPA4L, TPBG, RPS6KA3, SCAF11, ATP8B1, SPTSSA, KIF14, OGA, S100A11, SMYD2,
RPS26, PPARG, ISCU, RUBCN, REEP5, PSMD10, MSX1, SCAMP1, ACAA2, ABCG1, CDS2, UGT2B15, SLC26A2, ABCA6, MT2A, KPNB1, C9, ZG16, EDNRB, ATG5, C4BPA, EIF4G1, WAC, BAAT, KANK1,
UBE2E3, SMAD4, CACYBP, MAGEA1, PON3, COX17, UGT2B17, GOLM1, TAGLN2, CFHR4, CHEK1, FEZ1, SEC61B, SIRT3, AHCYL2, RBM47, MYH11, FERMT1, MRPS30, OAS2, CORO1C, ALG8, IRF4, PAK1, HOMER1,
ABCA8, LGALS4, FABP1, OAS3, CXADR, CCDC92, XAF1, TSPAN7, CHKA, SIGMAR1, ADGRE2, GADD45B, SLC39A6, TSPAN13, LMAN1, MT1X, PLK1, MAP1LC3B, CEP350, ABCB1, JUNB, PLS3, ZMYND11, SLC6A15, SFTPD,
GOLT1B, HSP90B1, CHORDC1, ADGRF5, BTG1, RNFT1, CES1, PHLDA1, NFKBIA, ATP6V1G1, RAD21, LUM, MERTK, SLC16A1, SPAG9, TMEM87A, TCF12, CTSC, PLPPR1, STXBP6, PIP5K1B, ABCG2, SPRY1, ARHGAP12, HIP1,
AGR2, RPL36, MX1, ZNF165, SELENOP, SFTPC, SLC25A46, CSNK1A1, CHST11, GNA13, MBIP, CFD, IGHMBP2, TPTE, HSPA2, SNAPC3, ANKFY1, TBC1D9B, FAM169A, DENND4C, CD320, BTG3, KLHL23, COG2, MYRIP,
ACP1, BLTP3B, SSX1, RNF13, BRD2, BCAT1, TRIB3, ENAH, SMS, KDM3A, EPB41L4B, CPB2, SNAPC1, EPS8, NUDT9, ATP1B3, PHACTR2, PRRC2C, YIPF5, UNC45A, TTC39A, DUSP12, YAF2, KPNA4, RIOX2,
CYP2C9, COX6A1, ARG2, CUL1, PIGG, MYO9B, TEX10, ADH1B, AHNAK, SCARB2, HEBP2, POSTN, GPATCH8, MMP2, ABHD4, TNPO3, VPS13A, ZBTB1, KMT5B, ATP6V1C1, FNDC3A, HPR, SEC61G, MYO1D
